AA-58-BW57_10uM
Homo sapiens, Harmonizome dataset NIBR DRUG-seq U2OS MoA Box Gene Expression Profiles

Dose=10uM, Niguldipine, Adrenergic receptor modulator;Calcium Channel Blockers targeting ADRA1B, CACNA1I, CACNA1H, CACNA1G (Novartis, 1236)

Link: https://pubchem.ncbi.nlm.nih.gov/compound/1236
Set type: drug perturbation
Association: gene-drug perturbation associations by differential expression of gene following drug perturbation
Measurement: gene expression by RNA-seq

Increased expression (44):
EIF4EBP1 FTL MT2A FTH1 ITM2C TRIB3 UPP1 DDIT4 SQSTM1 TIMP1 RPS18 CEBPB CD63 NNMT RPL19 EEF1A1 NUPR1 ATF4 NPC2 BEST1 FADS2 RPL13A PHGDH RPL37 MVD
COL28A1 MT1E TPT1 S100A6 BLVRB VAT1 GPX4 BEX2 SERF2 RPS7 UBC SLC1A5 PLD6 PYCR1 AVPI1 NOP53 GDF15 RPS2 RPL27

Decreased expression (22):
ACTG1, KRT17, TAGLN, TPI1, JPT1, TUBB, EDN2, RRM2, TUBB4B, CALR, EEF1A2, UBE2C, TAGLN2, POTEF, DYNC1I2, TPM1, SLBP, TUBA1B, NES, CPA4, CCT7, KRT81
